Set: dopamine-491
Species: Homo sapiens
Database: Harmonizome dataset CMAP Signatures of Differentially Expressed Genes for Small Molecules
Set type: small molecule perturbation
Association: gene-small molecule associations by differential expression of gene following small molecule perturbation
Measurement: gene expression by microarray

Increased expression (99):
ENTPD4, LINC00339, PSG6, ZFR, RUNX1, PTN, USP2, CCN4, SLC17A4, GNAI2, UBL3, PIGV, MRPL35, PDE4B, TGM2, GMIP, FKBPL, PDCD1, OVOL1, CDC42EP2, FAM76A, ADAM22, ACOT11, STMN1, TNFRSF8,
STX2, KLRK1, SMPDL3A, MATK, CLCN5, ZNF589, TAFAZZIN, SEZ6L, CCPG1, MS4A1, WDR18, PLAAT2, ADD2, ATG12, PLEKHA1, DCHS1, TPT1, WAS, UBE4B, NELL2, CREM, RUNDC3A, CD79A, S100A9, APOBEC2,
TSPAN15, DELE1, RPL10, MTMR3, ANK2, AGXT, GRIA4, HTR4, CHRNB2, HSD17B14, CTNND1, PLGRKT, PCP4, SIGLEC7, IFITM1, HMOX1, KCNJ5, IFT38, NNAT, TNS1, ARVCF, MYL3, RPS6KA6, CAV3, KCNH4,
ZNF609, KRT7, STARD5, BCL2L14, CCDC22, NEK1, EPS8L3, CLASP2, OBSL1, ALDH3B1, CKMT2, ELOC, PIK3R3, PIK3IP1, CHRNG, ELF4, PRKD3, SAFB2, FH, CDK5RAP2, RPS2, KLF6, KLHL25, TSPAN32

Decreased expression (99):
ACIN1 ACTN4 ADAMTSL4 AGMAT ALAS1 ALDH2 ALX3 APOLD1 ARHGAP5 ASCC1 BIK CAMKV CARD8 CCDC170 CCNP CCP110 CDC37 CEP192 CHN1 CHRM4 CIDEC CLCN2 CROCCP2 CYP2B7P DAGLA
DENND4C DLK2 DNAJB2 DUSP22 DYRK3 EPPK1 ERCC4 EVPL FANCF FCGR1BP FOXO1 FSD1 GALR3 GOLM1 GPATCH2L GUSBP3 H1-2 H3C8 HAND1 HHIPL2 IDO1 INPP5E ITGA5 JMJD4 KCNQ3
KIR2DL3 KIR2DL5A KRT5 LAIR2 LMTK1 LOC440895 LRP3 LSM14B MINDY3 MON1B NHEJ1 NXF2 OR2C1 PCDHB6 PHOX2B PLIN3 POMT2 PPA1 PPP1R26 PROZ RDH5 RHBDF2 SAG SDC3 SERPINB8
SETD1A SLC25A28 SLC5A1 SMPD2 SNAI2 SNUPN SNX6 SPRR1B SRRD SUN2 TEDC2 TMEM176A TMSB4Y TNFSF18 TNFSF8 TP53BP1 TPST2 TSPAN1 WDR13 ZFP36 ZNF134 ZNF180 ZNF33B ZNRF4
